Organism: Homo sapiens
Source: Enrichr library LINCS L1000 Chem Pert
Set type: genes differentially expressed after treatment with a drug or compound
Resource: https://clue.io/

Up-regulated or higher (56):
ALG8, CDH3, BLK, ALDH3A2, CCR9, ITGA7, SPICE1, INPP5B, DGAT1, TANC2, BRCA2, ZNF362, ZXDB, GYS1, NOSIP, ARHGAP28, ATP5F1D, CDHR1, DIPK2B, CEP76, APEH, SYK, DDIT4, MAPRE3, INE1,
INO80B, RBM15B, APOE, FUT1, ACTB, IL16, HDAC6, GABRP, ASRGL1, KRT5, ADAM28, ACTG1, CBX3, UNC93B1, DCTD, ATP6V0C, JUN, BRD3OS, CLCNKB, CA14, ARF6, CA4, DPT, RHO, C2CD5,
EDA, AKAP13, ASMTL, CTF1, CCL25, GNLY

Down-regulated or lower (94):
- DDR1 (discoidin domain receptor tyrosine kinase 1)
- EIF3M (eukaryotic translation initiation factor 3 subunit M)
- DNPH1 (2'-deoxynucleoside 5'-phosphate N-hydrolase 1)
- CNIH1 (cornichon family member 1)
- GPLD1 (glycosylphosphatidylinositol specific phospholipase D1)
- COPB2 (coat protein complex I subunit beta 2)
- TMEM109 (transmembrane protein 109)
- BTN3A1 (butyrophilin subfamily 3 member A1)
- GMNN (geminin DNA replication inhibitor)
- PPWD1 (peptidylprolyl isomerase domain and WD repeat containing 1)
- BUB1 (BUB1 mitotic checkpoint serine/threonine kinase)
- BID (BH3 interacting domain death agonist)
- DAXX (death domain associated protein)
- BTC (betacellulin)
- GBE1 (1,4-alpha-glucan branching enzyme 1)
- CLUL1 (clusterin like 1)
- CCND3 (cyclin D3)
- CACNB1 (calcium voltage-gated channel auxiliary subunit beta 1)
- STIMATE (STIM activating enhancer)
- GUK1 (guanylate kinase 1)
- ESRRA (estrogen related receptor alpha)
- POP4 (POP4 ribonuclease P/MRP subunit)
- APIP (APAF1 interacting protein)
- APC2 (APC regulator of Wnt signaling pathway 2)
- OXCT1 (3-oxoacid CoA-transferase 1)
- ABCG1 (ATP binding cassette subfamily G member 1)
- TP53BP1 (tumor protein p53 binding protein 1)
- AIMP2 (aminoacyl tRNA synthetase complex interacting multifunctional protein 2)
- ENOPH1 (enolase-phosphatase 1)
- CCNP (cyclin P)
- CYP21A2 (cytochrome P450 family 21 subfamily A member 2)
- ARHGAP33 (Rho GTPase activating protein 33)
- ADAR (adenosine deaminase RNA specific)
- EMC8 (ER membrane protein complex subunit 8)
- DRAM1 (DNA damage regulated autophagy modulator 1)
- EPS8L2 (EPS8 signaling adaptor L2)
- SLC75A1 (solute carrier family 75 member 1)
- AKT1 (AKT serine/threonine kinase 1)
- CD226 (CD226 molecule)
- CD84 (CD84 molecule)
- EGFL6 (EGF like domain multiple 6)
- AP3D1 (adaptor related protein complex 3 subunit delta 1)
- NAXD (NAD(P)HX dehydratase)
- CLTCL1 (clathrin heavy chain like 1)
- HROB (homologous recombination factor with OB-fold)
- COPS8 (COP9 signalosome subunit 8)
- DLGAP1 (DLG associated protein 1)
- CDC14B (cell division cycle 14B)
- COLEC11 (collectin subfamily member 11)
- COQ8A (coenzyme Q8A)
- WASF3 (WASP family member 3)
- CA12 (carbonic anhydrase 12)
- NKAPD1 (NKAP domain containing 1)
- ERAL1 (Era like 12S mitochondrial rRNA chaperone 1)
- NUP133 (nucleoporin 133)
- ID4 (inhibitor of DNA binding 4)
- CD86 (CD86 molecule)
- GPATCH3 (G-patch domain containing 3)
- TIMELESS (timeless circadian regulator)
- CHL1 (cell adhesion molecule L1 like)
- ATP5MJ (ATP synthase membrane subunit j)
- COPS7B (COP9 signalosome subunit 7B)
- CDKN2D (cyclin dependent kinase inhibitor 2D)
- GRK3 (G protein-coupled receptor kinase 3)
- RSRP1 (arginine and serine rich protein 1)
- DENR (density regulated re-initiation and release factor)
- COL19A1 (collagen type XIX alpha 1 chain)
- KIFBP (kinesin family binding protein)
- CALML5 (calmodulin like 5)
- NUS1P3 (NUS1 pseudogene 3)
- BIRC2 (baculoviral IAP repeat containing 2)
- CDC16 (cell division cycle 16)
- GADD45B (growth arrest and DNA damage inducible beta)
- ERBIN (erbb2 interacting protein)
- COX5A (cytochrome c oxidase subunit 5A)
- CLEC7A (C-type lectin domain containing 7A)
- RPN1 (ribophorin I)
- CBFA2T2 (CBFA2/RUNX1 partner transcriptional co-repressor 2)
- ZDHHC6 (zDHHC palmitoyltransferase 6)
- CRYBB1 (crystallin beta B1)
- ID3 (inhibitor of DNA binding 3)
- RECK (reversion inducing cysteine rich protein with kazal motifs)
- VCL (vinculin)
- COPZ1 (coat protein complex I subunit zeta 1)
- CFLAR (CASP8 and FADD like apoptosis regulator)
- SNX6 (sorting nexin 6)
- ATG4B (autophagy related 4B cysteine peptidase)
- DRAP1 (DR1 associated protein 1)
- HAUS7 (HAUS augmin like complex subunit 7)
- GRN (granulin precursor)
- DFFB (DNA fragmentation factor subunit beta)
- EIF5A (eukaryotic translation initiation factor 5A)
- MAPKAPK2 (MAPK activated protein kinase 2)
- CASQ2 (calsequestrin 2)

Gene list: CPC006 HA1E 24H-methylene blue-10.0
